Astrocyte Following Borrelia Burgdorferi GSE85143 1
Homo sapiens, Enrichr library RNAseq Automatic GEO Signatures Human

Study: GSE85143
Set type: genes differentially expressed between conditions of a GEO RNA-seq study

Up-regulated or higher (250):
ABCA8, ABLIM3, ACAD11, ADAMTS12, ADAMTS2, ADGRL3, ADGRL4, ADM, ADRB2, AKAP12, ALDH1A3, ANGPTL4, ANTXR2, ANXA10, AOX1, AP1S3, ARHGAP23, ARHGAP24, ARHGDIB, ARHGEF28, ARL16, ASB5, ASPH, BCHE, BEND4,
BID, BMP6, BMPER, BNC1, C14orf39, C2CD2, CACNA2D1, CACNA2D3, CACNG7, CAPN2, CARD6, CCDC3, CCND1, CCND2, CD24, CD248, CDH10, CEBPZOS, CECR7, CLCC1, CLDN11, CLGN, CNTN3, CNTNAP3, CNTNAP3B,
COL3A1, COMMD1, COPG2, COTL1, CPA4, CPED1, CPNE7, CTD-2576F9.1, CTNNAL1, CTTN, CXCL6, CXCL8, CYGB, DAW1, DBNDD1, DCAF4, DCBLD2, DDX11L2, DHX40P1, DKK1, DNAJC6, DNTTIP2, DPP4, DSP, DUSP1,
DUSP5, DUSP6, EEF1E1, EMB, EMILIN2, ENC1, ENDOD1, EPG5, ERAP2, ERCC6, ERGIC1, ESM1, F2RL2, FBXL16, FGD4, FGF5, FLVCR2, FMN2, FOXF2, GALNT6, GBP3, GCFC2, GLRX, GNG12, GOT2P2,
GOT2P3, GSTM1, GSTT2, H2BC4, H2BC8, HEXB, HHEX, HMGA2, HOPX, HSBP1L1, HSPA8P8, HTR7P1, IGF2BP3, IGFBP4, INA, ITGA2, ITGA8, KCNJ8, KLHL5, KRT19, KRTAP1-5, KRTAP2-3, LAMA4, LMO3, LOC102724560,
LPAR1, LRRC17, LTBP1, LTV1, LXN, LYVE1, MACIR, MAP2K1, MARCHF4, MCFD2, MCTP1, MGAT5, MID1, MIMS3P, MOK, MSLN, MSMP, MT1B, MTAP, MYF5, MYO5BP2, NAV3, NCEH1, NETO1, NID2,
NIPAL3, NKX2-4, NOL6, NPTX1, NRK, NRN1, NSUN2, OSR1, OTX1, OTX2, PAX7, PCDHB2, PDE10A, PDE12, PDPR, PERP, PEX6, PISD, PLAT, PLCXD2, PPM1H, PRKCH, PTGER4, PWWP3B, QSOX1,
RAB3B, RARB, REXO2, RGMB, RGS4, RIN2, RP1-283E3.4, RP1-34B20.21, RP11-345J4.5, RP11-85G20.2, RPAIN, RPL23AP97, RPL36AP15, RPL3P2, RPL9, RPSAP53, RSU1P1, S1PR3, SACK1G, SELENOT, SERINC2, SERPINB7, SFRP1, SGIP1, SH2D5,
SHOX2, SHROOM2, SIX3, SIX6, SLC1A1, SLC44A5, SLC6A15, SMAD3, SMURF2, SP100, SP110, SP140L, SPATS2, SQOR, SRGN, SRPX2, ST3GAL1, STS, SVEP1, TAGLN3, TBX18, TCF21, TFPI, TFPI2, THSD4,
TLL2, TLR4, TM4SF1, TM4SF18, TMEM156, TMEM245, TNFRSF10D, TNFSF18, TNFSF4, TPRG1L, TRBC2, TRHDE, TRPC4, TYW1B, UACA, UBE2NL, UCHL1, UNC13A, WNK4, WWC1, ZBED2, ZFAND2A, ZNF195, ZNF469, ZNF804A

Down-regulated or lower (250):
AC145212.2 ACACA ADAMTS16 ADCY7 ADPRH AIFM2 ALK AMPH ARF5 ARHGEF34P ARPIN ARTN ASAP3 ASB2 ATP13A2 C11orf96 C1QTNF6 CADPS2 CAVIN3 CBLN3 CCDC61 CCDC74A CCDC8 CCN3 CERS6
CFAP92 CHRDL1 CIB2 COL10A1 COL22A1 COL9A3 COLEC12 CPNE2 CRIP1 CTAG2 CTD-2544L4.1 CTDSP1 CTDSP2 CTSZ CXCL14 CXCR4 CYB561 CYP27A1 CYS1 DGLUCY DIPK1C DNLZ DPPA4 EBP ECI1
ECM1 EFS ELN ELOVL5 EMILIN1 EMP2 EN2 EPHA3 EPHB3 EPS8L1 FADS1 FASN FHDC1 FHL3 FTSJ1 FXYD6 GALNT16 GAS1 GATA3 GCNT1 GDF10 GLI3 GREB1L GSTM4 GSTT1
GSX2 H1-0 H1-10 HLA-B HLA-DPA1 HLA-DRB4 HOXA2 HOXA3 HOXA4 HOXA5 HOXB2 HOXB3 HOXB4 HOXB5 HOXB6 HOXC4 HOXD3 HOXD4 HRH1 HS3ST3A1 HS3ST3B1 HSD17B2 HSD17B8 HUNK IDH2
IFI35 IFT122 IGDCC4 IGSF3 IL10RB IP6K3 IQGAP2 IRX2 ITGB4 ITPR3 KCNE4 KCNH2 KCTD14 KHNYN KIAA1614 KREMEN1 LAMC2 LDHAP3 LDHAP4 LDHAP7 LGR4 LHPP LINC03040 LIPG LITAF
LMCD1 LMNA LRIG3 LRP8 LRRC4C LSP1 LSS MAP3K4 MARCKS MDFI MEIS2 MFAP2 MMAB MPPED2 MSX2 MTRNR2L3 MTSS1 MXRA5 MYO1D MYORG NDRG2 NDUFC2-KCTD14 NDUFV2P1 NEMP2 NOD1
NRP2 NRSN1 NTRK2 OGDHL OLFML3 OLIG1 OSBPL5 PADI2 PARVB PAX3 PCDH19 PCOLCE PDGFRA PDZRN3 PI15 PIPOX PLBD1 PLEKHA4 PLEKHG4B PLEKHS1 PLXND1 PMEPA1 PNMA8A PNPLA3 POMZP3
POPDC1 PROB1 PRPH2 PSMB8 PSMB9 PSPHP1 PTMS PTN PTPRU RAB15 RASL11B RBPMS2 RCOR2 RNF43 RP11-159J3.1 RP11-169K16.8 RP11-544O24.2 RP13-88F20.1 RP4-765C7.2 RPL9P8 RPS4XP22 RTL3 RUNX2 SCD SELENBP1
SEMA3F SEPTIN4 SFRP2 SHISAL1 SIDT2 SIPA1L2 SLC25A5P1 SLC38A3 SMIM19 SMOC2 SNHG28 SNX5P1 SORCS2 SORCS3 SP9 SPECC1 SPOCK2 SREBF1 SRRM3 SSBP3 ST8SIA1 STAC2 SV2A TENM2 TFCP2L1
TGFA THEMIS2 THY1 TIAM2 TLN2 TMEM119 TNC TNFRSF19 TNK2 TOP6BL TOX TRIL TRPV2 TSPAN15 TWIST1 UNC5B VASH1 VIM WASF2 WDR81 WIPF1 WNT9A XRRA1 ZNF608 ZP3
